GSE101112 0 V 2 J147 MOUSE
Mus musculus, Enrichr library RummaGEO DrugPerturbations 2025

Study: GSE101112
Set type: genes differentially expressed after treatment with a drug or compound
Resource: https://rummageo.com/

Up-regulated or higher (86):
Amigo2 Nrip3 Nup93 Skap2 Ppfia2 Hectd2 Col25a1 Actr3 Gabra5 Thsd4 Foxn2 Arpc5 Vwa3b Mc4r Tmod3 Arhgef4 Golm1 Arhgef3 Napepld Lsm11 Map2k1 B3galt5 Tbc1d14 Pkp2 ZNF189
Kcnip2 Dhx33 Myo5b Arhgef26 Lhx9 Col5a2 Ust Fgr Ippk Ptgs2 Cdc42se2 Lrrtm4 Kctd12 Gabra6 Cyfip1 Ip6k2 Scn3b Pcdh20 Olfml2b Lrp12 Col11a1 Smim3 Fhl5 Abhd17c Cpne6
Rtl3 Errfi1 Ehd3 Npy2r Anxa11 Hspa2 Gria1 Gnpnat1 Rnf19a Pxdc1 Neto1 Mapk1 Slc2a1 Trpa1 Fkbp5 Ksr1 Rasl11a Sec14l2 Usp12 Slco2a1 Tafa1 Rasd1 Synpr Sh3bp5 Scn7a
Fam13c Arhgef25 Smoc2 Fam220a Il16 Alox12b Susd6 Hs3st4 Slc9a2 Zscan29 Topaz1

Down-regulated or lower (183):
Dtl, Mef2c, Plxnd1, Vwa5b2, Pcsk5, Ascl1, Tnnt2, Pth2r, Hecw1, Olfm2, Kcnip3, Osbpl10, Ntsr1, Gsg1l, Hr, Flrt1, Stmn1, KIAA1217, Adgrl2, Slc20a1, Dpy19l1, Id2, Sirpa, Satb2, Pde4d,
Lrrtm3, Rnf152, Pcdh11x, Cdh20, Tbr1, Npc1l1, Shisa9, Mtmr7, Ncan, Rims3, Fgf12, Kcnj9, Ca10, Pitpnm3, Kcnb1, Kazn, Stard10, Dclk1, Plcxd2, Rgs6, Map3k9, Klhdc1, Gucy1a1, Map6, Brinp3,
Cxxc4, Ankrd34c, Rxfp1, Lrrc55, Cbln1, Rcan2, Coro6, B3galt1, Pla2g4e, Cit, Cldn12, Cobl, Cux2, Arpp21, Trim66, Grm4, Bmper, Gpr26, Zdhhc22, Tenm4, Nwd2, Cntnap3, Satb1, Plxdc1, Prrg3,
Slc30a4, Dlg1, Exoc3l, Strbp, Asap1, Rasgef1b, Slc17a6, Rasgef1c, Sowahb, Syt2, Grik3, Mtcl1, Phf24, Epb41, Vwc2l, Enpp5, Dzank1, Parm1, Hivep1, Camk2g, Dcx, Tmsb10, Limk1, Fut9, Cdh18,
Dock3, Lamp5, Katnal1, Pcdh9, Cacnb4, Atp2b4, Col24a1, Igfn1, Dsc3, Plch1, Mtss2, Fhod3, Chml, Arhgap32, Gria4, Rorb, Efr3a, Gdpd5, Adgra1, Smarca2, Sgpp2, Pfkp, Sytl2, Ipcef1, Prr36,
Prkacb, Dkkl1, Cckbr, Xirp2, Fat1, Fam81a, Cux1, Gls2, Cnksr3, Tshz3, Garnl3, Ank1, Astn2, Fermt1, Fnbp1l, Necab1, Deptor, Dpp10, Chrna4, Pamr1, Elmo1, Klf5, R3hdm2, Ptprn2, Osbpl1a,
Tenm3, Cacng3, Dok5, Eif5, Pcdh7, Ptprd, Ctnnd2, Shisa4, Slc39a10, Rap1gap2, Igsf9b, Kcnk10, Rims4, Pdzrn3, Lgi2, Grb7, Zfp575, Pak5, St3gal1, Lamc2, Tshz2, Cdh10, Bmp3, Pknox2, Coro2a,
Septin11, Wwox, B3galt2, Tppp, Mybpc1, Klhdc8a, Tmem44, Sox5
